# RAPAMYCIN

Organism: Rattus norvegicus
Source: PTMsigDB
Category: sites that change under a treatment, curated by PhosphoSitePlus

Proteins with sites that go down (3):
- Eif4ebp1 (eukaryotic translation initiation factor 4E binding protein 1): T45 down; T36 down; S64 down; T69 down; PMID 12912989, 14507920, 9092573, 15591312, 10779345
- Rps6kb1 (ribosomal protein S6 kinase B1): T412 down; PMID 10893325, 15774499
- Rps6 (ribosomal protein S6): S235 down; S236 down; S240 down; PMID 15591312, 14990989, 21738781
